Organism: Homo sapiens
Source: Enrichr library RNAseq Automatic GEO Signatures Human
Set type: genes differentially expressed between conditions of a GEO RNA-seq study

Up-regulated or higher (250):
EIPR1, PRPF6, UBE2Q1, FAHD2B, KLF15, CD248, PARP4, RCC1, CLN6, SRP54, INPP5J, BZW2, TMED7, POLR1D, LRRC20, ADCK1, SNRNP25, CLDN23, SUFU, RSPH3, ERICH1, NUDT2, BBS12, STAG3L1, DAG1,
MAP3K7CL, RP11-505K9.4, ATP5F1EP2, PTCHD4, AMD1, CORO7, MEN1, BTN2A2, MYO5C, AC012314.4, ST13, IQCE, BLOC1S1, CHST1, SVIP, ST7, RP11-466H18.1, GSTT2B, SLC37A4, BTN3A1, EMC2, UQCRH, SUV39H1, JMY, LIG1,
MCM7, CENPH, AC012314.3, NBPF19, BUD23, CD46, ADAM10, YJU2B, SCAMP5, ADIPOQ, FTLP6, FBXW11, SP110, ITM2B, AC092835.2, PDE7B, RNF20, LSM14B, DIS3L, IDH3G, ADAMTSL4, ZWINT, RP11-124D2.7, TGS1, ALKBH2,
LYN, ATP5ME, CACTIN, SF3B2, AC012314.1, PEX2, DNTTIP2, TTC23, FAM187A, GARIN5A, THOP1, RNF40, COX17, AIFM1, AGMAT, MKS1, ZNF324B, RAP1A, DDX24, EIF4BP7, KDM2B, ABHD2, FTH1P1, ZNF778, RPAIN,
COX7A2, TRIAP1, EIF4B, DDX12P, ZNG1C, APEX1, TMA7, PLCXD1, PLEKHH1, VN1R1, RPS24, AC012314.2, DBI, DROSHA, AC243587.1, CSTF2T, ACAA1, GPAM, TIMMDC1, STARD10, DCAF4, NASP, CICP16, TOMM7, RELCH,
IGFLR1, UBXN11, ALDH4A1, ANO10, XRCC1, C1D, AK3P3, OGG1, RNF141, PHB2, TPMT, FAM91A3P, AP000347.2, HNRNPF, KCNAB2, CAMLG, RP11-22B23.1, SELENOK, GMPR2, BTF3L4P2, QDPR, INTS9, UGP2, QTRT1, POLR2F,
RIOK2, DERA, RBM42, CENPP, SDHD, ZNF239, MRPS11, ABCC5, NKAIN1P1, THAP12P7, PSME1, BACC1, COL14A1, MRPL35, RP11-321N4.5, ZNF175, RTEL1P1, LRRC37BP1, RALGAPA2, ZNF468, LDHAP3, ARHGEF16, S100A13, ZNF181, ASB8,
AC012314.6, SLC23A2, XPNPEP1, PITPNA, CDK5RAP3, TUBA1B, CD164, HOXA1, COL4A4, POLR3GL, TIMM17A, C2CD2L, PMS2CL, KDM3B, RPL3, SAXO2, HMGB3, AK2, TADA3, CRYZ, AGGF1, HNRNPH2, FAM229B, AC012314.5, DENND1A,
VPS39, RBIS, GRIPAP1, TMPOP2, CHD4, LETM1, MTHFD1, HMGN2P5, GALNT2, CH17-478G19.2, IMP4, SELENBP1, TCEAL8, AKAP1, RP11-380G5.3, MGMT, AGAP10P, DHX8, EEF1G, MAP6D1, PGAP2, SUGP1, SYTL4, ZNF133, MFAP1,
STX8, IK, EDF1, GALNT4, KRT8P39, NFIX, RP11-423H2.1, GGA2, ANXA7, AKIRIN1, MTM1, EDIL3, MGAT4B, AL135787.1, ALKBH5, GS1-114I9.3, GON4L, HOXC10, FNDC5, DRC4, DNAJC17, PAPSS1, USP51, LAP3, GTF2H4

Down-regulated or lower (250):
ABC13-47488600E17.1 AC006538.4 AC010468.1 AC010547.9 AC018463.4 AC068491.3 AC068533.7 AC124312.1 AC138035.3 AC234582.1 ACKR3 ADAMTS15 AK4 AMTN ANKDD1B ANKRD1 ANKRD30BL ANKS6 ANPEP ANXA2R AP000304.12 APOBEC3G AQP1 ARAP2 AREG
ATF3 BCAP29 BMERB1 C1orf116 C3orf52 C9orf50 CAB39L CALHM1 CCN2 CDKN2B CEACAM16 CELF3 CGB3 CHIC2 CLCN5 CLDN4 CLDND1 CLEC1A CLOCK CMTM3 CRYBG1 CT47A12 CTC-432M15.3 CTD-2207O23.3 CTD-2299I21.1
CXCL14 DDI2 DENND6A DLX3 DOK7 DUSP8P2 DYNLT4 E2F7 ECE1 EDARADD EEA1 EIF5 EMP1 EPHA2 EPHA5 ERF FAM133CP FAM197Y3 FAM90A9 FBXL13 FDPSP2 FGF2 FHL3 FKBP4P8 FLNB
FOXD1 FOXD4L6 FOXL1 FOXS1 FRMD6 FTH1P2 GBX2 GJB1 GLIPR2 GLIS1 GLS GPM6A GSTCD HAS2 HHIP HLA-DQB2 HM190170.1 HNRNPA1P10 HNRNPA3P11 HTR1D IFI44L IFIT1P1 IFNA21 IFRD1 IGF2BP3
IGFBP4 IPO7P2 IRAK1 ITGA3 ITGB3 JAG1 KCNJ12 KCTD16 KICS2 KIRREL1 L3HYPDH LGR5 LIPG LLNLF-176F2.1 LRIG3 LYPD1 MAP3K2 MBOAT2 MED10 MFAP3L MGC2752 MGLL MKLN1 MKRN9P MMD
MOGAT2 MRAP2 MTCO1P14 MYOCD NEDD9 NEUROD2 NGF NOTUM NPIPB6 NPY4R NT5E NTN4 OR13E1P OTX2 PCDH8P1 PCDHA1 PCDHA7 PDHA2 PDLIM7 PEDS1-UBE2V1 PFKFB4 PITPNM3 PLAU PLCXD2 PLGLB1
PLK3 PLSCR4 PLXND1 POC1B-GALNT4 POLRMTP1 PPP1R13L PRAMEF15 PRAMEF2 PSMD4P1 PTPRE PWWP2A RAB6D RAD51L3-RFFL REXO1L6P RNF122 ROCK2 ROPN1L RP1-145M24.1 RP11-134E15.1 RP11-160H12.3 RP11-20I23.3 RP11-274J7.3 RP11-294C11.3 RP11-314N13.10 RP11-345I18.4
RP11-364L4.1 RP11-406H23.5 RP11-49K24.9 RP11-50D9.1 RP11-529A4.12 RP11-566K11.2 RP11-56P9.4 RP11-571M6.15 RP11-577H5.5 RP11-603J24.9 RP11-613M10.8 RP11-62J1.3 RP11-81B10.2 RP11-872D17.8 RPL7P9 RPS2P7 SBDSP1 SCFD1 SERPINE1 SLC22A1 SLC22A16 SLC25A37 SLC2A3P1 SLC30A7 SLC35F2
SLC38A2 SLFNL1 SMAD6 SMG5 SMG9 SNAI1 SNAI2 SPDL1 SPRED1 STAC STK17A SUSD5 SYS1-DBNDD2 TACSTD2 TAS2R10 TATDN1P1 TBC1D3 TCTA TECRP1 TEX261 TGFB2 TGM1 THBS1 TINAGL1 TLK2P1
TLL1 TMBIM1 TMEM184A TMTC1 TNPO1 TNXB TRIM47 TUBB8P10 UAP1L1 UBASH3B UBTFL11 UHMK1 USP17L22 VASN WNT9A YBX1P4 ZBED11 ZBTB20 ZFAND2A ZNF709 ZNF711 ZNF787 ZNG1F ZNRF2P2 ZYX

Gene set: Prediction Microrna Integrative Modeling GSE124530 4
Study: GSE124530
